Gene set: MGS149 Murine quad fxr v ctl PMID Unknown
Species: Mus musculus
Database: Enrichr library SysMyo Muscle Gene Sets
Set type: genes differentially expressed in disease samples or models against controls
Resource: http://sys-myo.rhcloud.com/

Up-regulated or higher (49):
Acot9, Actn2, Alpk3, Apobec2, App, Atg13, Atp2a2, Bag3, Bex1, Cavin4, Coq8a, Dip2c, Egf, Frem2, Galnt18, Gas6, HSPA1LTMEM81, Ift122, Klhl40, Lmod2, Map4, Mlip, Myh10, Myl2, Myot,
Myoz2, Pde8a, Ppp1r14bl, Rchy1, Rnf10, Rps27l, Rras, Sacs, Sema3c, Sgcg, Sln, Socs6, Srpk3, Sspn, Synpo2, Taf9, Tceal6, Tdrd9, Thyn1, Tnnt1, Tpm3, Trpm4, Ufsp1, Zc2hc1a
